Sirt1 OE mouse GSE7407 sample 167
Mus musculus, Enrichr library Gene Perturbations from GEO

Study: GSE7407
Set type: genes differentially expressed after knockdown, knockout, mutation or overexpression of the named gene
Resource: http://www.ncbi.nlm.nih.gov/geo/

Up-regulated or higher (336):
Anxa13, Kif26b, Acsl3, AI503301, AI195381, Tubb2a, Gtf2b, Wif1, Igkv6-23, Neb, Hpf1, Tnnt1, Msantd1, 2810013P06Rik, Dhx37, Gramd1c, Cep128, Tnfaip8, Parp16, Fap, Phlpp1, Cdc50b, Aldh1l1, Efhd2, Pacsin1,
Ccnq, Slc38a4, Ift122, Kcnt2, H3c15, Fbxl16, H3c14, C030008P14Rik, Endou, Zfand4, Erap1, Rad51b, Usp18, Hsph1, Tmem101, Gm8615, Kcnk2, Mylk4, Lrrc8b, Coil, Mgat2, H2bc4, Zfp119b, Ndnf, Cox7b2,
Hspa1b, Hbb-b2, Slc18b1, Pdlim4, Cldn23, Tmem35a, Gtsf1, Phldb2, Lyrm4, Zfp275, Clca4a, Xkr8, Zdhhc2, Bhlhb9, B3galt2, Scarb1, Faim, Snap91, Vegfc, Lpar3, L3hypdh, Cth, Hs3st1, Ankrd16, Gm3916,
Ano4, Tfec, Col3a1, AI256396, Ppp1r3c, Thbs4, Grtp1, Rps4l, Lsm2, Ccdc126, Rdh13, H4c1, Gprasp2, Fam241a, Kdelr3, Slc30a7, Atp23, Kctd16, D430019H16Rik, Gt(ROSA)26Sor, Cpap, Scn4b, Angpt1, Taf4, Upp1,
Ckb, Spsb4, Tchhl1, B230117O15Rik, Phyhip, Myrip, Prnd, Gbp3, Mex3b, Hspa1a, 1700042O10Rik, Dusp4, Rhpn2, Eaf2, Hmgn3, Spag1, 4930459C07Rik, Acnat2, Slc38a1, Zfp65, Zfp51, Bex1, Gm16793, Rbpms2, Cd68,
Ccp110, Tmem47, H4c2, Mtpap, Pcolce2, Ccdc43, Scn10a, Osbpl8, Gdf15, Ppm1e, Nts, Ptprv, Csrp2, Casp8ap2, Abhd3, Mttp, H2bc21, LOC100505067, 2900072G11Rik, Abi3bp, Vma21, Elmod1, Stk39, Dmxl2, Tmem98,
Rasl2-9, LOC100504837, Plgrkt, Tspan12, Akr1c14, Rsrc1, Gsg1l, Asb17, Ninl, 4732491K20Rik, Vcpkmt, Bclaf3, Ly96, Gbp2, Zfp180, Thrb, A730054J21Rik, Pygl, Xlr4c, Cyp2c37, Dbp, Rnf34, B130052P14Rik, Cdh11, Prkd1,
Pabir2, Pxylp1, C80060, Nlrp10, Tppp, Parp12, 5430435K18Rik, Ifit1, Smg7, Tm6sf1, Fos, Clic3, H3c2, Rfwd3, Sytl2, Prkra, Lmo2, 5730414N17Rik, Ndrg4, Shb, H2ac18, Tmem108, Myl1, Mthfd1l, Magohb,
Cerk, Rnpc3, Fubp3, Bmper, H2az2, Agmo, Itgb8, GM19827, Aldh1l2, Blvrb, Ptx4, Irag2, Tchh, 9430065F17Rik, Prps1l3, Mlana, Faap20, Pdp1, Tspyl3, Ccnb1ip1, Il15, Zfp868, H2bc13, Arhgap44, Mettl25,
Dusp21, Rab40b, B330016D10Rik, Lad1, Caap1, Tceal8, Gm13187, 1700100M05Rik, Tmprss4, Gyg1, Gm16316, Ttr, Il31ra, D15Ertd509e, 2310002L09Rik, Shisa2, Unc80, Stbd1, Meox2, Jchain, Fnip2, Ppp1r3b, Rtl3, Bbs1, Sec16b,
Lmcd1, Angptl3, Med21, Qpct, Stard9, Clec4a3, Mgat5, 4732423E21Rik, Ptgfr, Clcn2, Septin6, 3830403N18Rik, Rasgef1a, Rap1gap2, Slc16a7, Slc10a3, A630072M18Rik, Wls, Chmp1b2, Cers6, Yy2, Snord47, Sipa1l3, Tada2b, Usp33,
2010001K21Rik, Psmd10, Zfp518a, Phlda1, Zfp141, Slc35f1, Adipoq, Frmd4a, Tubb2b, Sos2, Zfp110, Lrif1, Ctnnal1, Gtf2e1, Zfp1006, Hexb, Tceal1, Tasp1, Catsper3, Ifi44, Kpna4, Cpb1, Prkaa1, Egflam, Pprc1,
Ifit1bl1, BC048403, Gm2897, Rxfp1, Zfp7, Zfp386, Gm13112, Ahrr, Hmcn1, Prdm5, Amph, Cdan1, Gm9899, Enpep, Anxa11, Colec12, Bloc1s5, Acsl4, 6330417A16Rik, Slc24a2, Sipa1l2, Rnf125, Trmt10b, Alpk3, Ddc,
H4c3, Tnni1, Prickle2, Gask1b, Zfp74, Polr3g, 9430027B09Rik, Fasn, Prorsd1, A730052K04Rik, Bex4

Down-regulated or lower (263):
1200015M12Rik, 1200016E24RIK, 1700010L04Rik, 1700020G03Rik, 2610319H10Rik, 2900057H02Rik, 3100003M19Rik, 3930401B19Rik, 4632418H02Rik, 4833414E09Rik, 4921511I17Rik, 4921523P09Rik, 5330406M23Rik, 5430417C01RIK, 5830407P18Rik, 5930427L02Rik, 6720403M19RIK, 6720475J19Rik, 9030419F21Rik, 9330112F22Rik, 9530029O12Rik, 9630010G10Rik, 9930031P18Rik, A130012E19Rik, A430081F14RIK,
A430108E01RIK, A930007I19Rik, Aamp, Acot1, Acsm5, Acta1, Actb, Adprhl1, AI314760, AI605517, Angptl4, Ap1b1, Apoa5, Arf5, Arrdc5, Ash1l, Atf5, Atm, Atp1a2, Atp2b1, Atxn1, AU022526, Aup1, AW046287, AW555355,
AY036118, B230334L07Rik, B930025B16Rik, B930053N05Rik, BC023969, BC089491, Bcam, Bdh1, Bicd2, Bptf, Brd2, Btg2, C130051F05Rik, C130057M05Rik, C1qa, C430042M11Rik, C80258, Casq1, Ccar1, Ccr7, Ccser2, Cd99, Cdkn1a, Ces1d, Chd7,
Cidea, Cnksr1, Comt, Csdc2, Csf2, Cuedc1, Cul5, Cygb, Cyp26b1, Cyp2b10, D10Ertd638e, D11Ertd717e, D11Ertd80e, D19Ertd409e, D5Wsu152e, D830025C05Rik, Dag1, Dctn1, Dctn2, Dgat2, Dhdh, Diaph2, Dnajb14, Dnajb5, Drap1,
Dusp18, Dusp26, E030016H06Rik, E430024C06RIK, Eeig2, Efnb3, Eif4e3, Eprs1, Esf1, Fads3, Fah, Fbp2, Flnc, Ftsj3, Fus, Gbp10, Gbp6, Gigyf1, Gm12185, Gm19277, GM19586, GM19773, GM19831, Gm5785, Gm7536,
Gnb3, Golga4, Gpc1, Gpihbp1, Gpr160, Hadhb, Hbegf, Hectd1, Heg1, Hmg20b, Hspb7, Igfals, Il34, Itga7, Kcna5, Kcnip2, Kcnk3, Kdm6b, Kif5b, Klf10, Klf13, Klf9, Klk1b26, Kmt2e, Krtap14,
Lats2, LOC100504128, LOC100504423, LOC100504898, LOC553096, Lrrc20, Lrrc26, Lrrc4b, Luc7l2, Ly6e, Macroh2a1, Magea14, Malat1, Map3k6, Mbd3, Med16, Meig1, Midn, Mief2, Mpo, Mrpl45, Psap, Mybpc2, Myh6, Myh7,
Myot, Ncln, Ndel1, Nfe2l1, Nherf4, Nipbl, Nop58, Npepl1, Nppb, Nudt8, Ogdh, Oplah, P3h4, Pabpn1, Pakap, Parg, Pbrm1, Pdap1, Pdk4, Pdpk1, Pdpr, Pex11a, Pfdn1, Phf20l1, Phyhd1,
Plin3, Plin4, Ccn3, Pnp2, Ppara, Ppp1cb, Ppp2r3a, Prkaa2, Prmt5, Prss56, Ptprn, Pum1, Tns1, Rab6a, Rasl10a, Rbm38, Rbm39, Rcor2, Rgs5, Rhoj, S100a8, S100a9, Schip1, Serpina11, Serpine1,
Sh3rf2, Shcbp1, Slc2a4, Slc60a2-ps1, Snta1, Snx27, Sohlh1, Sp1, Spi1, Srrm2, Tagln, Tcap, Tex22, Thoc2, Timp4, Tle5, Tmod4, Tnfrsf12a, Tnfrsf23, Tnnt2, Tomm40, Trabd2b, Tstd2, Ttn, Txnip,
Tyw2, Ubn1, Ubxn1, Ucp3, Usp2, Vwa7, Wnk1, Xpnpep3, Zbtb16, Zbtb20, Zfp445, Zfp536, Zfp871
